Experiment: MEIS2 KD KASUMI1 HUMAN GSE81328 RNASEQ DOWN
Species: Homo sapiens
Database: ChEA3 benchmark signatures
Content: genes that go down after a single transcription factor is knocked out, knocked down or overexpressed (GEO study)

Genes (111):
MYO15B, MTRNR2L8, FAU, EEF1G, FCGRT, MTRNR2L1, GAPDH, SLC18A2, TSPOAP1, MT-CO1, GRK2, PRSS57, RPL37, NREP, HSPG2, FDFT1, RPL15, RPL36AL, RPL18A, RPL3, PLXND1, PKM, GRN, RPS3, PRTN3,
GNAI2, RPL36, SERPINB1, SLC22A5, TBX1, INSIG1, TMC6, RPS10, TMSB10, RPS29, TMC8, GLUL, SOX4, MACROH2A1, RPL29, PRDM8, MACF1, RPLP1, RPL37A, RPS14, DHCR24, ANXA6, RPS21, MT2A, DENND3,
DAZAP2, RPS2, GYPC, P4HB, RPL28, RAC2, MPO, S100A9, RPL13A, JUP, RACK1, AIF1L, RPL18, RPS19, RPS15, C1QTNF4, CTSG, MYO18A, PLPPR3, ELANE, QSOX1, RPTOR, MAN2A2, SLC17A9, TXNIP,
POLE, CFD, RPLP0, ACTG1, CPSF1, RPL8, IGFBP2, RPS28, ENO1, ALDOA, PPP6R1, MLC1, EEF2, ARHGAP4, SREBF1, AZU1, PLOD1, MAN2B1, FADS2, P2RY8, GSN, PRRC2A, MEGF6, RPS16, BAHCC1,
PIEZO1, CSF3R, SORL1, CLEC11A, FKBP4, TRH, TNRC18, NACA, MTRNR2L12, RPL12, CCNL2
